Organism: Rattus norvegicus
Source: Enrichr library DrugMatrix
Set type: genes differentially expressed in rat or human cells and tissues after a compound
Resource: https://ntp.niehs.nih.gov/drugmatrix/

Up-regulated or higher (279):
Aard, Abcb11, Abcb6, Abi1, Abtb2, Acly, Adam15, Adora1, Adora3, Adra1b, Adra1d, Adra2b, Aifm1, Akap6, Alb, Alpk3, Amfr, Anapc2, Ang, Apoa1, ARD1, As3mt, Asic3, Asxl1, Atp1a3,
Atp5f1a, Atp5f1c, Atp5mf, Azgp1, B3gnt7, Baat, Banf1, Bcar3, Bckdhb, C5h1orf210, C9h2orf69, Capn15, Capn9, Ccng1, Ccr5, Cdc45, Ceacam9, CES5, Chst10, Cisd1, Cox7b, Cpb2, Cpn1, Creb1, Crmp1,
Cxcl16, Cyb5a, Cyp1a1, Cyp1a2, Cyp1b1, Cyp2c6, Cyp3a18, Cyp3a23-3a1, Cyp4f6, Dapk1, Ddx24, Ddx25, Dnajc3, Uox, Dus1l, Dusp2, Ebf1, Eef1b2, Efnb3, Eif3h, Eif4e2, Emc6, Ephx2, Ercc3, Etfb,
Exosc2, Faap24, Fabp1, Fahd2a, Fam107a, Fbxw5, Fetub, Flna, Folr1, Fth1, Gatad2b, Ghdc, Glod5, Gna15, Gorasp1, Gpha2, Grik5, Grm7, Gsta2, Gsta3, Guk1, Gzma, Hacl1, Hmga2, Hrg,
Hsd17b10, HSD3B, Ibsp, Idi1, Il2rb, Ing4, Inhbe, Inpp5b, Isca2, Isg20l1, Itih3, Katnbl1, Kcna2, Khk, Kmt2b, Kti12, Lage3, Leng9, Lipc, LOC690257, Macrod1, Mag, Maml2, Map2k5, Marchf9,
Mat1a, Mbd3, Mbl1, Mgat3, Mgmt, Mgst1, Micu2, Mif, Mllt6, Mrpl42, Mrps5, Msmo1, Mtus1, Muc17, Mvd, Myd88, Myo9a, Naxe, Ndufb7, Ndufb8, Ndufs2, Ndufv2, Nlgn2, Nme2, Nptxr,
Nradd, Nrbp1, Ntaq1, Nup188, Odc1, Olr1, P2rx2, Pabir1, Papss1, Pbld1, Pcmtd2, Pcsk7, Pecr, Perp, Pgap6, Pgs1, Pilrb2l2, Pip5k1c, Pkd2, Pklr, Plat, Pld2, Pmvk, Popdc2, Ppcs,
Ppm1f, Ppp1r3c, Ppp4r3a, Prap1, Prickle3, Prpsap2, Psmb3, Psme3ip1, Ptpn7, Pxmp2, Rai14, Ran, Rarres2, Rbm25l1, RGD1561181, Rhoc, Rida, Ripk3, Rita1, Rnaset2, Rnd2, Rpl23, Rpl29, Rpl32, Rpl39,
Rps15, Rps17, Rps19, Rps20, Rps3a, Rps6, Rrp7a, S100b, Sap30bp, Sars1, Scn4a, Scp2, Sdc2, Sdf2l1, Sdhb, Selenoh, Serpina3m, Serpini2, Sert1, Setd1a, Sh2b1, Shmt2, Slc10a1, Slc14a2, Slc28a1,
Slc39a4, Slc4a1, Slc6a18, Slc7a12, Slk, Slpi, Smad5, Smpdl3a, Sms, Snapin, Sod1, Sparc, Spon2, Spp2, Srrm2, Sstr2, Stmn1, Stx1b, SULT1C1, Sult1e1, Tacr1, Taldo1, Tbc1d9b, Tgoln2, Timm13,
Tln2, Tmem205, Tmem223, Tnf, Tnfrsf11b, Tnfrsf8, Tnfsf12, Tpsb2, Tpt1, Trnt1, Tsku, Tst, Txn1, Ubald1, Uqcrh, Usp2, Vamp1, Vamp4, Vdr, Vipr1, Vkorc1, Vps33b, Vps51, Wsb2, Xirp1,
Zfp133, Zfp280d, Zfp536, Zranb3

Down-regulated or lower (321):
A2m, Abcc2, Abcc6, Abhd14b, Acaa1b, Acadl, Acadm, Acadvl, Acox1, Acox2, Acp2, Acsl1, Acta2, Adh1c, Adi1, Adtrp, Agt, Ahcy, Ak3, Akr1c14, Akr1d1, Akr7a3, Alad, Alas2, Aldh3a2,
Ammecr1l, Ankrd13c, Apcs, Apoa2, Apoa5, Apoc1, Apoe, Arap1, Arf4, Asgr1, Atf3, Atp1b1, Atp2b1, Atp5f1d, Atp5mc2, Atp5mc3, Atp5pb, Atp5po, Babam2, Bmp1, Bri3, Bsg, Btg2, Bzw1, C13h1orf115,
C17h6orf62-ps1, C1qb, C1qbp, C2, C3, C4bpa, C4bpb, C5l1, C9, Ca3, Canx, Carhsp1, Cbs, Ccdc47, Ccl6, Cd302, Cd63, Cd74, Cdc42, Cdc50a, Cdh1, Cdo1, Ceacam1, Cebpa, Cfi,
Cideb, Clu, Coa5, Comt, Cops9, Cox19, Cox5a, Cp, Cpq, Cpt2, Crot, Csad, Csde1, Csrp1, Cth, Ctsc, Ctsh, Cul3, Cxcl12, Cxxc5, Cyp2a2, Cyp2c11, Cyp2c22, Cyp2e1, Dab2ip,
Dcxr, Decr1, Dgat2, Dhtkd1, Diaph1, Dmgdh, Dnpep, Dpyd, Dpys, Dstn, Ebp, Ece1, Eci3, Ehhadh, Ei24, Eif5, Enpp1, Ephx1, Erlin1, Ethe1, F10, F5, Fabp7, Fads1, Fah,
Fbp1, Fcgrt, Fgb, Fmo3, Fmo5, G6pc1, Gadd45a, Gamt, Gbe1, Gc, Gckr, Gjb1, Gk, Glul, Gnmt, Grpel1, Gstm1, Gstt3, Hacd2, Hadh, Hao2, Havcr1, Hp, Hprt1, Hsd17b2,
Hsd17b6, Hsd3b7, Hspa5, Hspa8, Hspb8, Hspe1, Ier2, Insig2, Irf2bpl, Itih4, Kmo, Kmt5c, Kynu, Lamp2, Lcat, Ldha, Ldhal1, Lgals8, Lhpp, Litaf, Lman1, LOC100125365, LOC120101643, Mal2, Maob,
Marchf6, Mdh2, Mlycd, Mpnd, Mst1, Mtarc2, Myh9, Napa, Nfe2l2, Nfib, Ninj1, Notch2, Nqo1, Nsdhl, Nt5e, Oaf, Osgin1, Otc, P4hb, Papss2, Pccb, Pck1, Pdia3, Pdia4, Pdia5,
Pdk2, Pemt, Pgam1, Pgk1, Pgrmc1, Pgrmc2, Phb2, Pigr, Plbd2, Plg, Plk2, Plpp3, Pnrc1, Pon1, Pon2, Ppif, Ppp2r1b, Prdx1, Prdx2, Prg2, Prodh2, Prph, Psma6, Psmc1, Pttg1ip,
Pxmp4, Pyroxd2, Rab5if, Rack1, Rad23b, Rbp1, Rcbtb2, Retsat, RGD1564906, RGD1565157, Rnase4, Rnf10, Rnf128, Rnf8, Rpl10, Rpl10a, Rpl12, Rpl6, Rpsa, RT1-Da, S100a16, S100a9, Sc5d, Secisbp2l, Selenof,
Selenop, Selenow, Serp1, Serpina10, Serpina11, Serpina3c, Serpina3n, Serpind1, Serping1, Slc16a1, Slc22a1, Slc25a10, Slc25a20, Slc25a25, Slc27a2, Slc2a2, Slc34a2, Slc37a4, Slc38a2, Slc38a3, Slc6a13, Slco1a1, Slco2b1, Smpd1, Snw1,
Snx3, Srd5a1, Srsf11, Ssr2, St3gal6, Stat3, Stt3b, Sub1, Sult2a1, Swi5, Sypl1, Tars1, Tcp1, Tfrc, Timm10, Timm23, Tm4sf4, Tmbim6, Tmed7, Tmem14c, Tmem97, Tram1, Trappc13, Tsc22d1, Tspan12,
Tubb4b, Tyrobp, Ubl3, Ubqln1, Ugdh, Ugp2, UGT1A6, Uqcrc2, Urod, Uso1, Vdac2, Vegfa, Vtn, Wbp1l, Wbp2, Xpo7, Yipf1, Yipf5, Zfand6, Zfp36l1, Zmat2

Gene list: Sulindac-23 mg/kg in Corn Oil-Rat-Liver-5d
